Gene list: imatinib DB00619 human GSE1922 sample 2513
Species: Homo sapiens
Database: Enrichr library Drug Perturbations from GEO
Study: GSE1922
Set type: genes differentially expressed after treatment with a drug or compound
Resource: http://www.ncbi.nlm.nih.gov/geo/

Up-regulated or higher (280):
ABCA8, ABCG2, ABHD5, ADD2, AHSP, AK1, ALAD, ALAS2, ALDH1A1, ALOX5, AMHR2, AMMECR1, ANK1, ANKRD10, ANKRD13C-DT, ANXA4, APOD, AQP1, ARHGAP12, ARHGAP45, ARMCX6, ARRB2, ASAH1, ASAP1, ASIC4,
ATG14, ATP1B2, BLVRB, BPGM, BSG, BTG2, C11orf21, CAST, CAT, CCDC92, CCND3, CDKN1C, CELSR2, CHST2, CHST3, CITED2, CLCN3, CLIC3, CLK4, COL18A1, CPOX, CPQ, CROCCP2, CRYAB, CSPG5,
CTSB, CYB5R1, CYBRD1, CYP2F1, CYP3A5, CYTH1, DAAM1, DENND1B, DENND4A, DHRS1, DHTKD1, DMTN, DMXL1, DPEP2, DUSP21, EGFL8, EHD1, EIF2AK1, EPB41, EPB42, EPM2AIP1, EPOR, ERMAP, EZH1, FAXDC2,
FBXO3, FECH, FEZ1, FGFR3, FKBP1B, FKBPL, FLOT2, FOXO3, FRAT1, FRAT2, FRYL, FURIN, GABRG3, GALNT10, GALNT6, GAS2L1, GDE1, GFI1B, GLB1, GLRX, GPNMB, GRN, GSTM2, GYPA, GYPB,
GYPC, GYPE, H2AC25, H2AC8, HBA1, HBB, HBBP1, HBD, HBQ1, HBZ, HDHD3, HECTD4, HMBS, HPGD, HS1BP3, ICAM4, ID2, IL27RA, IMPA2, INHA, IQGAP2, IQSEC1, JAK2, KAT2B, KCNN4,
KEL, KIAA0513, KLF1, KLF10, KLF3, KRCC1, LBH, LGALS3, LGR4, LMO2, LMOD1, LOC101926913, LONP2, LTBP1, LTBP3, LXN, MAN2A2, MAN2B2, MARCHF2, MELTF, MGST3, MID1IP1, MOSPD1, MPPE1, MRC2,
MYL4, MYO18A, NAGK, NARF, NCOA1, NCOA4, NFE2L3, NINJ2, NME4, NNT, NPC2, NPL, NPRL3, OAT, OBSL1, OPTN, OR2B6, OSBP2, PALM, PARVB, PCK1, PCMTD2, PHYH, PIGQ, PIGZ,
PIK3R1, PIK3R3, PISD, PITX1, PKLR, PLA2G12A, PLEKHF2, PPOX, PPT2, PRKAB1, PRR5, PRSS8, PSAP, PTGS1, RAB3IL1, RASA4, RBM38, RCOR3, RELN, RENBP, RGCC, RHCE, RHD, RNASE1, RNF123,
RNF187, RPH3AL, RPS6KC1, RRAGC, RRAGD, RSRP1, S100A4, SCPEP1, SELENBP1, SELENOP, SERHL, SERPINF1, SERPINI1, SH3BGRL, SH3GLB2, SH3YL1, SIPA1, SLC10A3, SLC11A2, SLC22A4, SLC22A5, SLC25A37, SLC29A1, SLC2A1, SLC30A1,
SLC30A10, SLC38A10, SLC39A8, SLC4A1, SLC67A1, SLC7A8, SORD, SP140L, SPG11, SPTA1, SS18L1, ST3GAL5, ST6GALNAC4, STAM, STX7, TAL1, TAX1BP3, TBC1D2, TCF4, TENM1, TESC, TESMIN, TFR2, TJP2, TMEM131L,
TMOD1, TMT1A, TNNI3, TNS1, TNXA, TP53BP2, TPGS2, TPP1, TRANK1, TRIM52, TRIM58, TSC22D1, TSPAN32, TST, TUBB1, UGCG, UPF2, UROS, VAT1, WASHC2C, WDR7, XK, YPEL5, YWHAH, ZBED8,
ZFPM2, ZNF117, ZNF273, ZNF652, ZNF83

Down-regulated or lower (320):
SLC35F2, HSPA9, TWNK, CAP1, SPI1, SHMT2, NFE2L2, INHBE, PPP1R26, CXCL3, PKM, GPR183, PLXNA1, LRRC8B, ATG101, UBE2S, PRMT1, TCOF1, DUSP5, CCDC86, CFHR1, TIMM10, CLEC2B, PTPN7, CAVIN2,
TUBB2B, GCLM, HSPA5, TAF1A, MYB, TFB2M, CD69, PSRC1, SNRPA1, KRT10, DDX10, TMEM160, IGFBP4, EGR1, SOX5, VIM, ARHGDIB, NQO1, ATF3, ARHGAP22, MAFF, ECM1, INPP1, YRDC, SMAGP,
TNFRSF10B, PDCD5, MBNL2, CORO1A, AP1AR, NQO2, LRP8, PMP22, PLAU, AHSA1, NTRK1, ID3, CISH, RRAS2, IER2, IMPA1, CHAC1, FOSL1, EMG1, CTH, FAM216A, WARS1, PHACTR1, IL2RG, IGF1,
CD53, PLK1, DNMT3B, GMFG, TNFRSF21, UAP1, BCL2L1, TRA2B, FOS, LRRC8D, ZNF175, BID, DNAJC12, GATA2, HSP90B1, SERPINB9, IDI1, SLC2A3, BAMBI, PLCL1, CTSH, IL10RA, GNL3, SAMSN1, CASS4,
RUVBL2, MRTO4, IER3, PRR16, FCGR2A, WDR3, NAA15, EPB41L2, LYN, ASPH, ASNS, ACTN4, SLC7A5, PFDN2, CFH, PALS2, ID1, HSPA4L, TRPV2, CD33, CTSC, GABBR2, PHLDA2, TMEM158, CCND2,
EHD4, GABRE, TM6SF1, POLR3D, ESYT1, MCCC2, TMSB10, SPRY4, THAP9-AS1, MCAM, AMIGO2, CDC20, MARCKS, RAB11FIP1, ATR, ACSL4, MLLT11, POLR3G, S100A11, ZYX, EGLN3, DAB2, FABP5, CXCL8, TMSB4X,
CMTM6, HSPA13, SH2B3, NOS3, TMEM156, CD3D, ITGA5, MSMO1, PDE4DIP, PMM2, CAMSAP2, HHEX, STIP1, SLC38A1, SLC39A14, MTHFD2, OPA1, TSEN2, ERAL1, ARL4A, SLCO4C1, PUM3, HMGCR, ITM2A, RAB8B,
MCL1, VASP, FAM3C, PHACTR2, COTL1, PDE2A, RHOH, MYC, PRF1, TNFRSF1A, NHP2, NME1, CXCL2, UTP11, NFATC3, CEP55, SLC25A32, SLC38A2, TMEM243, ANKRD55, IMP4, ARHGAP25, NTS, SDF2L1, SOCS2,
LSG1, MAGOHB, EBNA1BP2, KCNK5, SRM, DAPK1, HNRNPAB, WDR74, TNPO1, ETV5, PMAIP1, PIK3CG, TMEM231, ATP2A3, IPO4, HK2, SLC6A6, FDX1, DDX21, SLC26A2, CENPA, CD24, TFAM, FKBP4, SACS,
ETV1, SPRY2, DDIT4, VARS1, SLC20A1, SCARB1, CBFB, CKS2, SPC25, LONP1, PELI1, P2RX5, PRR3, TGIF1, ZNF239, LAPTM4B, TXNRD1, KIF14, PSAT1, RUVBL1, HOMER1, LRP12, HMGCS1, TRDN, IDH3A,
LCP2, GOT1, FN1, SLC7A11, RPL39L, RPP40, TMEM185B, GCH1, RBM28, RHOB, JPT1, SCG3, DPAGT1, YARS1, ADGRE2, PBK, CALB1, SLC35G2, CEBPB, ARG2, FNDC3B, PRKCB, RBM47, MAK16, NOLC1,
IFT57, MIF, ZNF593, PFAS, SLC2A14, ACLY, SEL1L3, STARD8, ETV4, MANF, BHLHE40, BCAT1, ZNRD2, GFPT1, FCGR2C, QTRT2, CAPG, SPTSSA, MEF2C, EGFL7, FNBP1, PCK2, NDUFAF4, PAK1IP1, CEBPG,
HSD17B7, ZMPSTE24, HES1, TRIB3, MARS1, NOP2, LY6E, SLC27A5, TMEM177, TPM4, ACTR6, TMED5, BOLA2, XBP1, PIM2, GCSHP5, WT1, ITPR1, ARID5B, TMEFF1
